Organism: Homo sapiens
Source: Harmonizome dataset NIBR DRUG-seq U2OS MoA Box Gene Expression Profiles
Set type: drug perturbation
Association: gene-drug perturbation associations by differential expression of gene following drug perturbation
Measurement: gene expression by RNA-seq

Increased expression (33):
FKBP1A, RPLP2, RBM3, APRT, SNRPD2, EIF4EBP1, RETREG2, CENPM, COX8A, BLVRB, LSM7, PHPT1, RPL19, RPS18, YBX1, RPL18A, UPP1, RPS14, EIF5AL1, FAU, SLC1A5, ABHD14B, POLR2I, MPG, RPL31,
BUD31, DDIT4, C19orf33, SF3B6, CYB5R3, RPS9, RPL37A, RPL35A

Decreased expression (3):
P4HA2, APEX1, ZW10

Gene list: BE-50-RK99_0.1uM
Dose=0.1uM, N-(4-tert-butylphenyl)-4-(isoquinolin-7-yl)isoquinolin-1-amine (Novartis, 11711142)
Link: https://pubchem.ncbi.nlm.nih.gov/compound/11711142
